# CPC018 A549 6H-dorsomorphin dihydrochloride-10.0

Organism: Homo sapiens
Source: Enrichr library LINCS L1000 Chem Pert
Set type: genes differentially expressed after treatment with a drug or compound
Resource: https://clue.io/

Up-regulated or higher (89):
- PTGDR (prostaglandin D2 receptor)
- LDOC1 (LDOC1 regulator of NFKB signaling)
- ART3 (ADP-ribosyltransferase 3 (inactive))
- CCDC59 (coiled-coil domain containing 59)
- CRISP1 (cysteine rich secretory protein 1)
- PMP22 (peripheral myelin protein 22)
- IL22RA1 (interleukin 22 receptor subunit alpha 1)
- INO80B (INO80 complex subunit B)
- AP2S1 (adaptor related protein complex 2 subunit sigma 1)
- NPM1 (nucleophosmin 1)
- C11orf71 (chromosome 11 open reading frame 71)
- NPBWR2 (neuropeptides B and W receptor 2)
- CLTA (clathrin light chain A)
- FRZB (frizzled related protein)
- P2RY2 (purinergic receptor P2Y2)
- PIGF (phosphatidylinositol glycan anchor biosynthesis class F)
- IDH3A (isocitrate dehydrogenase (NAD(+)) 3 catalytic subunit alpha)
- RBCK1 (RANBP2-type and C3HC4-type zinc finger containing 1)
- NR2E3 (nuclear receptor subfamily 2 group E member 3)
- PGRMC1 (progesterone receptor membrane component 1)
- IFFO1 (intermediate filament family orphan 1)
- NOTCH1 (notch receptor 1)
- ALOX5AP (arachidonate 5-lipoxygenase activating protein)
- CASP8 (caspase 8)
- CA4 (carbonic anhydrase 4)
- GABRA3 (gamma-aminobutyric acid type A receptor subunit alpha3)
- NAP1L1 (nucleosome assembly protein 1 like 1)
- DPF2 (double PHD fingers 2)
- LAMP2 (lysosome associated membrane protein 2)
- KIF18B (kinesin family member 18B)
- NPY (neuropeptide Y)
- PPP1CC (protein phosphatase 1 catalytic subunit gamma)
- CDC14A (cell division cycle 14A)
- AAGAB (alpha and gamma adaptin binding protein)
- ATAD2 (ATPase family AAA domain containing 2)
- SYNRG (synergin gamma)
- TAF4 (TATA-box binding protein associated factor 4)
- IL12A (interleukin 12A)
- CYP2A7 (cytochrome P450 family 2 subfamily A member 7)
- PLEKHA6 (pleckstrin homology domain containing A6)
- DDB2 (damage specific DNA binding protein 2)
- CPA2 (carboxypeptidase A2)
- ZNF329 (zinc finger protein 329)
- FN1 (fibronectin 1)
- EPS8 (EGFR pathway substrate 8, signaling adaptor)
- PVR (PVR cell adhesion molecule)
- TCF12 (transcription factor 12)
- P2RY14 (purinergic receptor P2Y14)
- BATF (basic leucine zipper ATF-like transcription factor)
- HLA-C (major histocompatibility complex, class I, C)
- DDIT4 (DNA damage inducible transcript 4)
- TNK2 (tyrosine kinase non receptor 2)
- CBFA2T2 (CBFA2/RUNX1 partner transcriptional co-repressor 2)
- DNAJC6 (DnaJ heat shock protein family (Hsp40) member C6)
- BLTP2 (bridge-like lipid transfer protein family member 2)
- ITGB4 (integrin subunit beta 4)
- NRP1 (neuropilin 1)
- NAXD (NAD(P)HX dehydratase)
- ATN1 (atrophin 1)
- ADH5 (alcohol dehydrogenase 5 (class III), chi polypeptide)
- PRCP (prolylcarboxypeptidase)
- RAB3GAP1 (RAB3 GTPase activating protein catalytic subunit 1)
- EHD2 (EH domain containing 2)
- APOE (apolipoprotein E)
- CFAP45 (cilia and flagella associated protein 45)
- INF2 (inverted formin 2)
- SCAMP4 (secretory carrier membrane protein 4)
- ITCH (itchy E3 ubiquitin protein ligase)
- KAT6A (lysine acetyltransferase 6A)
- LMX1B (LIM homeobox transcription factor 1 beta)
- DDX28 (DEAD-box helicase 28)
- CLCNKB (chloride voltage-gated channel Kb)
- NPR2 (natriuretic peptide receptor 2)
- PDLIM4 (PDZ and LIM domain 4)
- LMO4 (LIM domain only 4)
- WASHC3 (WASH complex subunit 3)
- UBQLN2 (ubiquilin 2)
- CD244 (CD244 molecule)
- AP1S1 (adaptor related protein complex 1 subunit sigma 1)
- GOLGA1 (golgin A1)
- TRIM13 (tripartite motif containing 13)
- OSBPL7 (oxysterol binding protein like 7)
- ABL1 (ABL proto-oncogene 1, non-receptor tyrosine kinase)
- ANKRD26 (ankyrin repeat domain 26)
- EP400 (E1A binding protein p400)
- NPRL3 (NPR3 like, GATOR1 complex subunit)
- LGI1 (leucine rich glioma inactivated 1)
- ING1 (inhibitor of growth family member 1)
- HDAC6 (histone deacetylase 6)

Down-regulated or lower (79):
- CLBA1 (clathrin binding box of aftiphilin containing 1)
- ANGPT2 (angiopoietin 2)
- KIAA0753 (KIAA0753)
- PXN (paxillin)
- RPL18 (ribosomal protein L18)
- GABRR2 (gamma-aminobutyric acid type A receptor subunit rho2)
- FERMT2 (FERM domain containing kindlin 2)
- GHITM (growth hormone inducible transmembrane protein)
- ICAM3 (intercellular adhesion molecule 3)
- BLOC1S1 (biogenesis of lysosomal organelles complex 1 subunit 1)
- EGFR (epidermal growth factor receptor)
- GPRASP3 (G protein-coupled receptor associated sorting protein family member 3)
- TMEM267 (transmembrane protein 267)
- NPEPL1 (aminopeptidase like 1)
- LAMTOR5 (late endosomal/lysosomal adaptor, MAPK and MTOR activator 5)
- AMELX (amelogenin X-linked)
- EMC8 (ER membrane protein complex subunit 8)
- CCZ1 (CCZ1 vacuolar protein trafficking and biogenesis associated)
- ACSBG1 (acyl-CoA synthetase bubblegum family member 1)
- GDI2 (GDP dissociation inhibitor 2)
- COG7 (component of oligomeric golgi complex 7)
- ZNHIT6 (zinc finger HIT-type containing 6)
- GART (phosphoribosylglycinamide formyltransferase, phosphoribosylglycinamide synthetase, phosphoribosylaminoimidazole synthetase)
- ARID5B (AT-rich interaction domain 5B)
- SNHG20 (small nucleolar RNA host gene 20)
- IL1B (interleukin 1 beta)
- ELK4 (ETS transcription factor ELK4)
- EBNA1BP2 (EBNA1 binding protein 2)
- BECN1 (beclin 1)
- ANK1 (ankyrin 1)
- CHIC2 (cysteine rich hydrophobic domain 2)
- JADE2 (jade family PHD finger 2)
- CD81 (CD81 molecule)
- CENPS (centromere protein S)
- ZNF79 (zinc finger protein 79)
- HROB (homologous recombination factor with OB-fold)
- XBP1 (X-box binding protein 1)
- PLXNA1 (plexin A1)
- RFPL2 (ret finger protein like 2)
- ABHD5 (abhydrolase domain containing 5, lysophosphatidic acid acyltransferase)
- ZNF783 (zinc finger protein 783)
- DPY19L2P2 (DPY19L2 pseudogene 2)
- CLN3 (CLN3 lysosomal/endosomal transmembrane protein, battenin)
- ALPK3 (alpha kinase 3)
- B4GALT7 (beta-1,4-galactosyltransferase 7)
- ZNHIT2 (zinc finger HIT-type containing 2)
- PRR5 (proline rich 5)
- AGK (acylglycerol kinase)
- FASTKD2 (FASTK mitochondrial RNA regulator 2)
- ANKRD12 (ankyrin repeat domain 12)
- ACSL5 (acyl-CoA synthetase long chain family member 5)
- HNRNPH2 (heterogeneous nuclear ribonucleoprotein H2)
- ATP2A3 (ATPase sarcoplasmic/endoplasmic reticulum Ca2+ transporting 3)
- HESX1 (HESX homeobox 1)
- CILP (cartilage intermediate layer protein)
- CCT8L2 (chaperonin containing TCP1 subunit 8 like 2)
- SLITRK2 (SLIT and NTRK like family member 2)
- FAM193A (family with sequence similarity 193 member A)
- IFNA21 (interferon alpha 21)
- CD84 (CD84 molecule)
- HNRNPH3 (heterogeneous nuclear ribonucleoprotein H3)
- PGM1 (phosphoglucomutase 1)
- ALDH4A1 (aldehyde dehydrogenase 4 family member A1)
- HNRNPM (heterogeneous nuclear ribonucleoprotein M)
- NRAS (NRAS proto-oncogene, GTPase)
- FMO2 (flavin containing dimethylaniline monoxygenase 2)
- HPRT1 (hypoxanthine phosphoribosyltransferase 1)
- DNAH9 (dynein axonemal heavy chain 9)
- ARRB2 (arrestin beta 2)
- ARF1 (ARF GTPase 1)
- PYGL (glycogen phosphorylase L)
- BTD (biotinidase)
- FPR3 (formyl peptide receptor 3)
- AHNAK (AHNAK nucleoprotein)
- COX5A (cytochrome c oxidase subunit 5A)
- B3GALT1 (beta-1,3-galactosyltransferase 1)
- BLNK (B cell linker)
- IDH2 (isocitrate dehydrogenase (NADP(+)) 2)
- MSH6 (mutS homolog 6)
